Gene set: CPC003 HA1E 6H-malonoben-10.0
Species: Homo sapiens
Database: Enrichr library LINCS L1000 Chem Pert
Set type: genes differentially expressed after treatment with a drug or compound
Resource: https://clue.io/

Up-regulated or higher (146):
ABCA4 ABCA5 ABCA6 ABHD4 ABI2 ACTL7A ADAM10 ADCY9 ADH5 AGRN AK2 AKR1C2 ALOX15 ALPK3 AMIGO2 ANP32A AP3S2 APEH APOBEC3G APOE ARHGAP35 ASMT ASPHD1 ASRGL1 ATAD2
ATF4 ATP5PO B3GALT4 BCKDK BCL10 BCR BIRC3 BTF3P11 C2CD5 C5 CA4 CASP1 CAT CBLL1 CCDC144A CCL25 CCL5 CD40 CD6 CDH3 CDHR1 CEP76 CFH CHEK1 COL1A1
COPS7A COQ8B CPD CRY2 CRYGB CRYGC CTF1 CYP2J2 CYP2R1 DBH DCAF10 DHX9 DMWD DNMT3L DPT ECD EHMT1 EMX1 EN1 EPOR ERLIN1 FAM184A FBLN1 FBXO9 FOXRED2
FUBP1 GABRP GAR1 GATA3 GPX1 GRID2 GRM4 GRSF1 GTSE1 GYS1 HDAC6 HFE HSD17B11 HSPG2 HTR3A HUNK IFI44L IGFBP1 IGFBP2 ILK ITCH JPT2 KCNN4 KIF1C KIF5C
KLHL26 LONP2 MAIP1 MAPRE3 MFNG MGRN1 MNAT1 NOP14-AS1 NPTN NR0B1 NR0B2 NRG1 PLS1 PLXNA1 POLR1HASP PPP2R5D PRKAG2 PTK2B PTPRO RBM15B RFPL2 RFX1 RHOV RPL18 SIRT3
SLC27A3 SLC3A2 SMC1A SNCA THAP11 TLE6 TMEM8B TNFAIP8 UBE2C UTP25 ZC3H7B ZNF839 ZNF84 ZNF93 ZNHIT1 ZNRF4 ZP2 ZPBP ZRSR2 ZWINT ZZEF1

Down-regulated or lower (47):
- AASS (aminoadipate-semialdehyde synthase)
- ANKRA2 (ankyrin repeat family A member 2)
- ANKRD1 (ankyrin repeat domain 1)
- APMAP (adipocyte plasma membrane associated protein)
- ARFGAP1 (ARF GTPase activating protein 1)
- ASB8 (ankyrin repeat and SOCS box containing 8)
- ATP6V0E1 (ATPase H+ transporting V0 subunit e1)
- BABAM2 (BRISC and BRCA1 A complex member 2)
- BCL2A1 (BCL2 related protein A1)
- BTF3 (basic transcription factor 3)
- BUB1B (BUB1 mitotic checkpoint serine/threonine kinase B)
- CAPZA2 (capping actin protein of muscle Z-line subunit alpha 2)
- CCL19 (C-C motif chemokine ligand 19)
- CDC14B (cell division cycle 14B)
- CEP135 (centrosomal protein 135)
- COL4A1 (collagen type IV alpha 1 chain)
- CREBBP (CREB binding lysine acetyltransferase)
- CRISP3 (cysteine rich secretory protein 3)
- DKC1 (dyskerin pseudouridine synthase 1)
- ENPP1 (ectonucleotide pyrophosphatase/phosphodiesterase 1)
- EPS8L2 (EPS8 signaling adaptor L2)
- FAM234B (family with sequence similarity 234 member B)
- G6PC2 (glucose-6-phosphatase catalytic subunit 2)
- GRN (granulin precursor)
- HLA-DRA (major histocompatibility complex, class II, DR alpha)
- HNRNPF (heterogeneous nuclear ribonucleoprotein F)
- HSPH1 (heat shock protein family H (Hsp110) member 1)
- IL16 (interleukin 16)
- IL1R1 (interleukin 1 receptor type 1)
- IL6ST (interleukin 6 cytokine family signal transducer)
- LINC00115 (long independently transcribed non-coding RNA 115)
- LOC644450
- MPP3 (MAGUK p55 scaffold protein 3)
- PAFAH1B1 (platelet activating factor acetylhydrolase 1b regulatory subunit 1)
- PLA2G15 (phospholipase A2 group XV)
- PMVK (phosphomevalonate kinase)
- PRDM2 (PR/SET domain 2)
- RAP2A (RAP2A, member of RAS oncogene family)
- RGS2 (regulator of G protein signaling 2)
- RPL39L (ribosomal protein L39 like)
- SNHG20 (small nucleolar RNA host gene 20)
- STK39 (serine/threonine kinase 39)
- TMEM230 (transmembrane protein 230)
- TSKU (tsukushi, small leucine rich proteoglycan)
- ZNF10 (zinc finger protein 10)
- ZNF821 (zinc finger protein 821)
- ZNF862 (zinc finger protein 862)
